Organism: Homo sapiens
Source: DSigDB
Evidence: expression signature from Connectivity Map microarrays

Up in MCF7 cells (5):
- DUSP4 (dual specificity phosphatase 4)
- ETV5 (ETS variant transcription factor 5)
- FOSL1 (FOS like 1, AP-1 transcription factor subunit)
- MAFF (MAF bZIP transcription factor F)
- PHLDA1 (pleckstrin homology like domain family A member 1)

Compound: PF-01378883-00
